Organism: Homo sapiens
Source: Enrichr library LINCS L1000 Chem Pert
Set type: genes differentially expressed after treatment with a drug or compound
Resource: https://clue.io/

Up-regulated or higher (61):
- WASF3 (WASP family member 3)
- JPT2 (Jupiter microtubule associated homolog 2)
- BAIAP2 (BAR/IMD domain containing adaptor protein 2)
- MBTPS1 (membrane bound transcription factor peptidase, site 1)
- FAH (fumarylacetoacetate hydrolase)
- CSK (C-terminal Src kinase)
- HUNK (hormonally up-regulated Neu-associated kinase)
- TAF5 (TATA-box binding protein associated factor 5)
- ITGBL1 (integrin subunit beta like 1)
- FERMT2 (FERM domain containing kindlin 2)
- ADRA1A (adrenoceptor alpha 1A)
- ITIH3 (inter-alpha-trypsin inhibitor heavy chain 3)
- HDLBP (high density lipoprotein binding protein)
- PPIA (peptidylprolyl isomerase A)
- CYP2R1 (cytochrome P450 family 2 subfamily R member 1)
- INPP4A (inositol polyphosphate-4-phosphatase type I A)
- HAVCR1 (hepatitis A virus cellular receptor 1)
- NUP210 (nucleoporin 210)
- KCNJ12 (potassium inwardly rectifying channel subfamily J member 12)
- TJAP1 (tight junction associated protein 1)
- CLTA (clathrin light chain A)
- IKZF1 (IKAROS family zinc finger 1)
- PRNP (prion protein (Kanno blood group))
- KDM5B (lysine demethylase 5B)
- PLIN3 (perilipin 3)
- MAT2A (methionine adenosyltransferase 2A)
- NPAS2 (neuronal PAS domain protein 2)
- HUS1 (HUS1 checkpoint clamp component)
- LDHC (lactate dehydrogenase C)
- MRPL15 (mitochondrial ribosomal protein L15)
- MUSK (muscle associated receptor tyrosine kinase)
- PLCE1 (phospholipase C epsilon 1)
- NOX1 (NADPH oxidase 1)
- TCEAL4 (transcription elongation factor A like 4)
- TCP10L (t-complex 10 like)
- NOX4 (NADPH oxidase 4)
- CAST (calpastatin)
- ZNF669 (zinc finger protein 669)
- HTR5A (5-hydroxytryptamine receptor 5A)
- DTNA (dystrobrevin alpha)
- GATA2 (GATA binding protein 2)
- CRTAP (cartilage associated protein)
- GPATCH8 (G-patch domain containing 8)
- WFDC8 (WAP four-disulfide core domain 8)
- HACL2 (2-hydroxyacyl-CoA lyase 2)
- LOX (lysyl oxidase)
- LRPAP1 (LDL receptor related protein associated protein 1)
- TICAM1 (TIR domain containing adaptor molecule 1)
- UBR7 (ubiquitin protein ligase E3 component n-recognin 7)
- ASMTL (acetylserotonin O-methyltransferase like)
- IFI44 (interferon induced protein 44)
- CIZ1 (CDKN1A interacting zinc finger protein 1)
- TGM2 (transglutaminase 2)
- WSB1 (WD repeat and SOCS box containing 1)
- FBLN2 (fibulin 2)
- RB1 (RB transcriptional corepressor 1)
- CEP104 (centrosomal protein 104)
- DDX42 (DEAD-box helicase 42)
- TDRD3 (tudor domain containing 3)
- RTN3 (reticulon 3)
- LOXL1 (lysyl oxidase like 1)

Down-regulated or lower (84):
CALR, GRN, BFAR, RAB27A, EHMT1, CRYBB1, CCDC81, ARRB2, ARMC9, OXCT1, DENND2D, DHRS2, CCDC33, H4C4, BAD, CCDC25, ZNF862, ASH1L, ABCA2, CD59, IKBKE, DENR, ATP7A, APOE, PIN1,
ZNF839, TIMM17B, ATF5, CNOT4, ASGR2, DHRS9, ACADL, CALM1, CALML5, DEPDC5, CCL5, BRCA2, FAM149B1, EIF4E2, MAPKAPK5, FUBP1, ARHGAP25, HCG4, BLOC1S1, BRD4, APOC4, DOK4, VCAN, EXOSC1, DSP,
BBX, CHRNG, CPNE6, ASAP3, CHD3, APBB2, ELK4, SLC5A6, HOOK1, CAPRIN2, APOD, EVA1B, C2CD2, AP3S2, COL5A3, YJU2, AIMP2, NAV2, SH3BP5, APRT, AKR1C1, BCR, CEACAM5, CRB1, DYNC2LI1,
CREB1, BLNK, SBSPON, MYL9, IKBKB, KPLCE, NTRK2, DIDO1, CD7

Gene list: CPC017 ASC 24H-oxindole i-10.0
